CDK10 HCT116 knockdown GSE56788
Homo sapiens, Enrichr library RNA-Seq Disease Gene and Drug Signatures from GEO

Study: GSE56788
Set type: genes differentially expressed between conditions of a GEO RNA-seq study
Resource: http://www.ncbi.nlm.nih.gov/geo/

Up-regulated or higher (495):
SYTL3, HNRNPAB, PSMA7, MTOR, MAPRE1, SMS, PLOD1, TUBA1C, SMARCC1, DDX24, MT-CO3, ATAD2, EHD2, RPL27A, ARPC2, DIAPH1, NUP155, HSP90B1, BTF3, RPS6, AP2B1, PSAP, SLC16A3, PLRG1, CCT8,
NCAPD3, PPP1CA, RPL30, ITGA2, SKA2, MSN, GTF2I, SETX, H2AZ1, MYL12B, ICMT, RPL7, HSPH1, UHMK1, DAZAP2, PCBP2, PARP1, DCTN2, JUP, SERINC3, CALM2, ANXA7, CCT7, TPT1, SUPT6H,
MT-ATP6, NACA, ATP6AP1, SACS, FOSL1, JPT1, CCND1, MKI67, EIF3H, TUBB6, COX6C, FLNC, HSBP1, SFXN1, RPSA, NUP58, AP2M1, HECTD1, DEPDC1, RPLP2, TUBB4B, ANXA6, HMMR, PSMA4, PICALM,
PSMD11, VCP, YBX3, XRCC5, VIRMA, NUP98, HSPA1B, CCNB2, PAPOLA, PSMB1, NAA50, PMAIP1, LDLR, MTDH, GMPS, BAG3, F11R, CCDC47, PSMD2, CCNC, GNB1, IMPDH1, LAMP1, CLIC4, HLA-C,
TUBB, GLO1, CAST, EIF4G2, PANK3, XPO1, AHSA1, ARF4, ITGB5, RAB8A, RRM1, SNRNP200, COL12A1, RPL9, PSMD12, CTSB, TPR, UBA1, DFFA, WDR1, BIRC5, B2M, HDLBP, COPB2, ACTR2,
PRDX1, RPL37A, POLE3, CNN2, NCAPG2, SDHA, RPL35, HNRNPK, LDHB, GANAB, TRAM1, ATP5F1B, MYL6, TOP2B, RAD23B, PLK1, TK1, XRCC6, RPS15, COPA, SPTBN1, PGK1, PRC1, POMP, SPTAN1,
MT-CYB, CLTC, DNAJA1, VDAC1, NCKAP1, RHOA, ATP5MC3, HMGB2, KPNA2, TMED5, SETD7, RBBP7, ABCE1, PSMA2, H2AX, CSE1L, TOP2A, CDC6, FTL, RACGAP1, RPL39, CD59, SF3A2, ARPP19, PKN1,
RPL23A, TARS1, EIF4EBP2, ANXA2, MOB1A, RPL35A, RPS4X, RPL29, PFKP, TMEM245, SMURF2, RPL23, RPS14, UBR5, YWHAH, RDH11, AFG3L2, RC3H2, JPT2, HDGF, MT-ND4, ASAP1, ATP2A2, BUB1, RRM2,
PPP6R3, NCAPG, NRBP1, IQGAP1, SMARCA5, NPLOC4, RPL27, GPI, SUMO2, NEMP1, PITRM1, CAND1, GBF1, PDAP1, GRB2, PSMC5, ITGA6, MAP7D1, NMD3, ASF1B, EIF5A, CCT2, YWHAE, MCM3, GPRC5A,
ATP13A3, RPL13, NSD2, MT-ND1, MORF4L2, MACF1, CACYBP, HLA-A, BRD2, ACTR1A, RPS15A, PSMD3, RPL15, SPAG5, RPN2, SORT1, FAM168B, IGF2R, DLST, UBE2C, DYNC1H1, PTGES3, SF3B1, RANGAP1, PSMA1,
RPL9P8, RPL31, TCP1, LAPTM4B, EIF1, ACADM, RPS8, STAG2, RPL37, RTN4, RPL36, TOMM40, UQCRB, RPS10, CSDE1, TUBA1A, SRSF9, TPX2, DAP, CLIC1, PDIA3, UHRF1, PSMC1, CALM1, ATP5F1E,
CALM3, DIAPH3, PRMT5, PSMB2, SMC4, PRRC2C, CHMP1A, MORF4L1, ANXA5, HIF1AN, NRAS, YWHAQ, ARHGDIA, ADAM9, CFL1, HNRNPUL2-BSCL2, GOT2, RPL5, RPL18A, RPL14, CYRIB, G3BP2, EFTUD2, NOLC1, KIF1C,
MT-CO1, EIF2AK4, RPA1, DDX3X, MAP4K4, SPINT1, SOD1, MYO6, TOP1, GAPVD1, EIF3E, SMPD4, MPRIP, PSMD1, CNOT6, SMC1A, DSP, RPS6KB1, MT-ND3, FLNA, SMC2, CTNNAL1, YWHAZ, CTNNB1, ITGB1,
UBQLN1, SRP14, CBX1, CDK2AP1, ANLN, SHCBP1, NUP205, SMC3, ACTN1, LSR, KIF5B, WBP11, TOR1AIP2, CCT6A, MT-ND2, AP1G1, NCOA4, RAC1, SPATS2L, CD164, RPL24, RPS13, AC010970, CCNI, AXL,
RPL11, NRDC, AHNAK, TJP1, PGAM1, UBC, COX7C, CSNK1A1, HSPA4, TMX2, CNN3, RPL6, ACTG1, PRRC2B, PRKDC, RAD21, BAZ2A, RPL26, HMGN1, MYL12A, CDC25A, POLR2B, MT-ND4L, DSTN, STMN1,
SLC25A3, STIP1, CCT5, CAPRIN1, SLC2A3, UBE2D3, RPL7A, MT-ND5, MAZ, RPL18, GNAS, DNAJB6, NUSAP1, YME1L1, EIF5, MAPK1, TLN1, GHITM, PSMC3, CAPN2, EHD1, GABARAP, CAPZA1, USP11, TRMT112,
BLTP2, STRAP, COPB1, RPS19, SUGT1, RPS12, RMND5A, NUP160, ACTN4, TMBIM6, PSMD13, CKAP5, OLA1, RPL32, SUMO1, NCAPD2, PRRC2A, HIF1A, ANKRD11, TRIP12, PLP2, GSPT1, RPS27A, SRPRA, FLNB,
ARL6IP1, RANBP2, RPS18, WAC, MOSPD1, TBC1D9B, RAB1B, CAP1, U2SURP, EEF1B2, PSMC2, KIF1B, CDC20, H3-3B, NPEPPS, PAIP2, RB1, LRBA, TAOK1, EIF3CL, RPS7, APLP2, HSPD1, TIMP2, EPCAM,
RPS24, H3-3A, SCRN1, TUBA1B, RPL4, RCC2, NAA15, PPM1G, MBNL1, RPLP1, RPL13A, SEC23A, EEF1G, LGALS1, EIF2AK1, WDR82, ETFA, UBE2S, POLR2A, CMPK1, FSCN1, C6orf62, RPL3, VCL, CDK2,
ACTB, ASPM, ECT2, SKP1, BAG6, APP, OTUD4, LAMC1, EIF5B, EXOC5, CTNNA1, RPL36A, LIMA1, USP22, DGCR8, ASPH, PAK2, PSMD8, PABIR2, TNPO1

Down-regulated or lower (497):
ARL5B TBC1D4 PAICS UBB VSNL1 SMG7 FKBP8 MXRA7 CDC25B KITLG UBE2G2 MKX TRAF7 ABLIM1 LYPLA1 PARN ALDH18A1 RBMX MCCC2 LRRC59 SAV1 NOC2L HNRNPD CD44 PHLDA1
TMED10 PCSK9 RARG SYT7 CALD1 MVP PPIA COPS7A MSX1 PXN ID1 SPRY4 EIF4A2 SLC25A23 LRATD2 TOMM5 IER5L MIEF1 ZNF395 GALNT10 SRPK2 NFE2L3 SCD EIF3A AFAP1
HNRNPUL1 HNRNPH3 SLC3A2 SDC1 ACOX1 HIPK2 NEDD8 UBE2H MTMR6 SECISBP2 USP5 ZFP91 PHLDB2 RPL17 RAVER1 ZMYND11 LDB1 SINHCAF SMARCB1 MTHFD2 JADE2 HTR7 UNC13A CUTA NUDT3
NCOR2 TWF1 AHCY CENPF SLC7A2 UQCRC1 TXNRD1 SOCS7 DDX39B UBP1 PTPRG HSP90AB1 DNAJC8 MAN1A1 SERINC5 LY6E ITPK1 YTHDF3 HDHD5 YAP1 CNOT1 IRS1 AZIN1 CREB3L2 PFN1
INPP4B PTMAP5 COPG1 NUCKS1 FDFT1 ADAM15 PRMT1 UBE2Z MVD CDC42BPB SEC61A1 CDKN1A ADAR FLOT2 ACSS2 PSAT1 APPL1 DYNLT1 MT1E TM4SF18 MALT1 KLF13 RCN2 GSTP1 EEF1A1
DDIT4 MYH9 PDIA4 NELFCD AREG LYRM2 SLC25A5 IREB2 TKT GLG1 MLEC EIF3B EHF TRIOBP CMBL RPRD1A PDHA1 RUVBL1 PABPC1 UBE3A SIKE1 NUDC NFAT5 ITGB4 HMG20A
SELENON SLC25A1 NEK7 FTH1 WNT16 TGIF1 PRR11 CDCA7L GPBP1L1 S100A4 RAB1A EIF2S3 RPIA TMPO KDM5C G3BP1 RANBP9 PTP4A1 SEC16A H1-0 ENAH EEF2 PHB2 PDP1 ARF6
PODXL BSG ITPRID2 ANKRD40 TAF9B PES1 ARF3 ATP8B2 ENO1 RHOBTB3 NEMF KRT18 LRRFIP1 CYP51A1 S100A14 PDPR CHMP3 PA2G4 IFITM2 SRSF3 HINT1 SLC39A10 TFRC FNBP1L CHD3
ANO1 SMARCE1 ARPC4 ASS1 DCTPP1 SAT1 CAV1 PAK4 RPL28 FASN GCN1 EP400 MARCKSL1 CDC42 RASSF3 UBN1 DUSP7 ACLY LRRC47 TOMM34 LSM12 GDF15 TRUB1 EIF3L MYC
PCDH7 GRIN2B PLEC ARL4C BAP1 TCF3 RPS29 BZW1 KLK6 UBE2L3 AMMECR1 GNG12 TCF7L2 COLGALT1 WARS1 SOX4 RACK1 OSBPL8 IFITM3 PRDX3 RPL10 COPE EIF3K ARHGAP29 NOTCH2
SLC38A1 MORC4 HMGA1 SND1 KRR1 ADGRF1 CRTC3 CALU ATF4 SERBP1 ADSS2 MDH1 URB1 GFPT1 RBFOX2 MRRF ANP32B TSPO NDC1 ODF2 CBL SRRM1 HMGB1 MTAP NUDT21
ERRFI1 TEX261 DPP7 CRIM1 DKC1 PLAU HNRNPA0 BTRC SEH1L OSMR TRIB1 HERPUD1 FKBP4 MFN2 CTD-2545G14 KRT23 SMIM3 CDCA8 CAD FOXM1 NAA38 NPM3 POLR2M GATAD2A KIAA1671
HNRNPC UNG TWSG1 ERI3 PRF1 CPNE3 CHERP TRAP1 MIF PPP1R18 WLS MEX3C CALR PRKACB CDV3 RBM22 PDE4B PHGDH SREBF2 MSMO1 GDA DLG1 TMEM183A GLUL MPP7
MCL1 CXCL16 TMEM123 NUCLEOLIN DUSP6 STX10 LDLRAD3 RABEP1 PPME1 CYP24A1 TNFRSF21 TUFM DCTN4 MTUS1 HEXIM1 IRF2BPL DNM1L BCLAF1 HSPB1 TPM4 DHCR7 SLC25A39 SLC2A1 DDX21 PTMA
RPL41 SFPQ CPOX DCBLD2 SKI IARS1 NCKIPSD MT2A MAT2A EIF4B ZFP36L1 ARHGAP18 EEF1D ITPRIPL2 ATP5MC1 PPARD NDRG1 ZNF704 RPS3 SYNCRIP YWHAG ALDH1A3 HMGN2 S100A6 PRKCH
CANX TNIP1 SLC16A1 ATXN10 PTBP1 VEZF1 OAZ1 DROSHA ODC1 IPO4 CAPNS1 NOB1 SEL1L CPNE7 MTHFD1L MAGED1 SLC1A3 MED1 SERPINH1 PPIB ATP1A3 DDX6 CYB5B UBA52 RBM17
YBX1 PPP1CB ERGIC1 RPS2 SOCS6 ACACA MTCL2 GNAI1 ELF3 EREG DCAF1 AGPAT1 GARS1 NQO1 GRWD1 RPLP0 IDH1 B4GALT1 CD9 GRB10 HSPE1 CEP85 DPH2 TBC1D1 CTDSP2
BZW1P2 SLC5A3 RBM38 ME1 TCF25 SAE1 RHOQ MTSS2 TOP1MT MYO18A NFIB SOD2 HS6ST2 TOMM20 BLOC1S6 TNS4 UTP18 KCMF1 STK26 IER3 BCCIP ATP6V1E1 NHP2 HSPA9 PDCD7
EWSR1 RBPJ ASNS ABHD10 KCNN4 API5 CABIN1 MTPN F2RL1 EIF4A1 FAT1 EEF1A1P5 GPX1 NAT10 CASC3 COX8A CHTF8 ERMP1 SLC7A5 DDAH1 HSPA8 ERI1 BMP4 STT3A CHPF
HOXB9 CNOT7 TXNDC5 PPP2R1B KRT19 NPM1 SLC38A2 FKBP5 EIF3C SSR1 TSC22D1 SSR3 SH3BP4 DKK1 HNRNPA3 RHBDD1 ITPR3 EZR KRT8 PYCR1 TRIM28 NDUFB2
